Organism: Homo sapiens
Source: Enrichr library LINCS L1000 Chem Pert
Set type: genes differentially expressed after treatment with a drug or compound
Resource: https://clue.io/

Up-regulated or higher (67):
- NPRL3 (NPR3 like, GATOR1 complex subunit)
- GOLGA2 (golgin A2)
- ATP9B (ATPase phospholipid transporting 9B)
- CNTN1 (contactin 1)
- ABCD3 (ATP binding cassette subfamily D member 3)
- ANXA2P2 (annexin A2 pseudogene 2)
- AMZ2 (archaelysin family metallopeptidase 2)
- CD84 (CD84 molecule)
- ISOC1 (isochorismatase domain containing 1)
- AP1S2 (adaptor related protein complex 1 subunit sigma 2)
- ADAM2 (ADAM metallopeptidase domain 2)
- BRCA2 (BRCA2 DNA repair associated)
- MOG (myelin oligodendrocyte glycoprotein)
- HEMK1 (HemK methyltransferase 1, mitochondrial release factors N(5)-glutamine)
- TMEM258 (transmembrane protein 258)
- ATP6V0A1 (ATPase H+ transporting V0 subunit a1)
- AMT (aminomethyltransferase)
- EHD2 (EH domain containing 2)
- BRD3OS (BRD3 opposite strand)
- MELK (maternal embryonic leucine zipper kinase)
- LARP4 (La ribonucleoprotein 4)
- EZH1 (enhancer of zeste 1 polycomb repressive complex 2 subunit)
- CIB2 (calcium and integrin binding family member 2)
- ANXA2P1 (annexin A2 pseudogene 1)
- NPHS1 (NPHS1 adhesion molecule, nephrin)
- EDEM3 (ER degradation enhancing alpha-mannosidase like protein 3)
- LOXL1 (lysyl oxidase like 1)
- MTCL1 (microtubule crosslinking factor 1)
- FN1 (fibronectin 1)
- ITGA6 (integrin subunit alpha 6)
- ZNF83 (zinc finger protein 83)
- ZNF586 (zinc finger protein 586)
- AKAP8L (A-kinase anchoring protein 8 like)
- BCAT2 (branched chain amino acid transaminase 2)
- INF2 (inverted formin 2)
- NPM1 (nucleophosmin 1)
- BARX1 (BARX homeobox 1)
- BSPRY (B-box and SPRY domain containing)
- AKAP17A (A-kinase anchoring protein 17A)
- PTPRF (protein tyrosine phosphatase receptor type F)
- PTK2B (protein tyrosine kinase 2 beta)
- IKBKE (inhibitor of nuclear factor kappa B kinase subunit epsilon)
- ASB4 (ankyrin repeat and SOCS box containing 4)
- APOE (apolipoprotein E)
- DICER1 (dicer 1, ribonuclease III)
- NPR2 (natriuretic peptide receptor 2)
- HADHA (hydroxyacyl-CoA dehydrogenase trifunctional multienzyme complex subunit alpha)
- DEFB1 (defensin beta 1)
- ANKRA2 (ankyrin repeat family A member 2)
- IPPK (inositol-pentakisphosphate 2-kinase)
- CD53 (CD53 molecule)
- P2RY13 (purinergic receptor P2Y13)
- ZNF821 (zinc finger protein 821)
- TAX1BP1 (Tax1 binding protein 1)
- ITGA4 (integrin subunit alpha 4)
- AP1S1 (adaptor related protein complex 1 subunit sigma 1)
- UBE3B (ubiquitin protein ligase E3B)
- PHGDH (phosphoglycerate dehydrogenase)
- NREP (neuronal regeneration related protein)
- FNBP1 (formin binding protein 1)
- EDA (ectodysplasin A)
- EEF1D (eukaryotic translation elongation factor 1 delta)
- AKAP9 (A-kinase anchoring protein 9)
- PLS1 (plastin 1)
- PSMA7 (proteasome 20S subunit alpha 7)
- EML3 (EMAP like 3)
- BAZ2A (bromodomain adjacent to zinc finger domain 2A)

Down-regulated or lower (67):
- ADAR (adenosine deaminase RNA specific)
- ADRA1A (adrenoceptor alpha 1A)
- AHNAK (AHNAK nucleoprotein)
- AKR1C3 (aldo-keto reductase family 1 member C3)
- AOX1 (aldehyde oxidase 1)
- APMAP (adipocyte plasma membrane associated protein)
- AQP1 (aquaporin 1 (Colton blood group))
- ARID5B (AT-rich interaction domain 5B)
- ARL6IP4 (ARF like GTPase 6 interacting protein 4)
- ASAH1 (N-acylsphingosine amidohydrolase 1)
- ASCL1 (achaete-scute family bHLH transcription factor 1)
- ASIC2 (acid sensing ion channel subunit 2)
- ATXN10 (ataxin 10)
- BAHCC1 (BAH domain and coiled-coil containing 1)
- C10orf95 (chromosome 10 open reading frame 95)
- CACNA1I (calcium voltage-gated channel subunit alpha1 I)
- CD164 (CD164 molecule)
- CD82 (CD82 molecule)
- CDC14B (cell division cycle 14B)
- CHL1 (cell adhesion molecule L1 like)
- CLINT1 (clathrin interactor 1)
- COLGALT2 (collagen beta(1-O)galactosyltransferase 2)
- COPB2 (coat protein complex I subunit beta 2)
- CRYZ (crystallin zeta)
- CTRB2 (chymotrypsinogen B2)
- CYP51A1 (cytochrome P450 family 51 subfamily A member 1)
- DPT (dermatopontin)
- DPY19L2P2 (DPY19L2 pseudogene 2)
- DSP (desmoplakin)
- ELK4 (ETS transcription factor ELK4)
- ENPP1 (ectonucleotide pyrophosphatase/phosphodiesterase 1)
- EPS15 (epidermal growth factor receptor pathway substrate 15)
- EYA2 (EYA transcriptional coactivator and phosphatase 2)
- FERMT2 (FERM domain containing kindlin 2)
- GNL3L (G protein nucleolar 3 like)
- HOXA11 (homeobox A11)
- IDUA (alpha-L-iduronidase)
- IGFBP1 (insulin like growth factor binding protein 1)
- L1CAM (L1 cell adhesion molecule)
- LAMB4 (laminin subunit beta 4)
- MMP1 (matrix metallopeptidase 1)
- MTMR8 (myotubularin related protein 8)
- NALF2 (NALCN channel auxiliary factor 2)
- NCAPD2 (non-SMC condensin I complex subunit D2)
- NPEPL1 (aminopeptidase like 1)
- OPRM1 (opioid receptor mu 1)
- PKLR (pyruvate kinase L/R)
- PLP2 (proteolipid protein 2)
- PLXNA1 (plexin A1)
- PXN (paxillin)
- RASGRF1 (Ras protein specific guanine nucleotide releasing factor 1)
- REEP4 (receptor accessory protein 4)
- RFX5 (regulatory factor X5)
- RNASEH2A (ribonuclease H2 subunit A)
- RPA1 (replication protein A1)
- RREB1 (ras responsive element binding protein 1)
- RUSF1 (RUS family member 1)
- SLC26A1 (solute carrier family 26 member 1)
- SLC38A7 (solute carrier family 38 member 7)
- SPPL2B (signal peptide peptidase like 2B)
- SQLE (squalene epoxidase)
- SRC (SRC proto-oncogene, non-receptor tyrosine kinase)
- TAX1BP3 (Tax1 binding protein 3)
- TENT4A (terminal nucleotidyltransferase 4A)
- TMEM230 (transmembrane protein 230)
- TMT1A (thiol methyltransferase 1A)
- UBR7 (ubiquitin protein ligase E3 component n-recognin 7)

Gene list: CPC006 DV90 6H-b675700.cdx-0.04
